Set: Perturb_6799_KD_SNHG5_SRP068373
Species: Homo sapiens
Database: Harmonizome dataset PerturbAtlas Signatures of Differentially Expressed Genes for Gene Perturbations
Description: KD perturbation targeting SNHG5 in HCT116 cell line (Study accession: SRP068373) (PerturbAtlas)
Set type: gene perturbation
Association: gene-gene perturbation associations by differential expression of gene A following perturbation of gene B
Measurement: gene expression by RNA-seq

Increased expression (100):
OR51B5, SMIM15, ATG12, GDF15, CYP4F3, ARRDC3, GNG5, EID3, CDKN1A, PARD6B, MAP3K14, SEMA6A, HOXA3, PIM1, HOXA5, FTL, VPS4B, DESI1, IFRD1, CYP4F11, CCNA2, ZNF367, ID2, DKK1, SKIDA1,
CAV1, MORF4L2, KPNA5, PMAIP1, MAFF, NUAK2, HDGF, VGF, CSGALNACT2, GRB2, BRSK1, DBP, NEDD4, PNRC1, ARL14EPL, TFPI, ZBTB34, VMP1, ZFP36, LAMB3, ST13, ZNF467, MBD6, OVGP1, IER3,
XIAP, GADD45A, GCLM, NAA50, RAB11FIP2, DSC2, LVRN, MDK, SPOPL, UNC13D, CREBRF, GRAMD1B, SESN1, DCUN1D3, CPEB3, GAPDH, SSU72, DRAM1, MTF2, PPIL3, FERMT2, ADM, NR4A1, EIF2S3, BBC3,
IFNE, FTH1, SUMO2, MICB, RIOK3, PIP5K1A, SH3YL1, RHOA, UBB, WASF1, APOLD1, HOXA10, POLDIP2, RGS17, EEF1A2, HMOX1, ZFHX3, IRF2BP2, DDAH2, MBTD1, PHF21A, AREG, NT5E, NHLRC3, RPS27

Decreased expression (100):
- CTDSPL (CTD small phosphatase like)
- ARPIN (actin related protein 2/3 complex inhibitor)
- CCT3 (chaperonin containing TCP1 subunit 3)
- BCL7A (BAF chromatin remodeling complex subunit BCL7A)
- SART1 (spliceosome associated factor 1, recruiter of U4/U6.U5 tri-snRNP)
- KATNB1 (katanin regulatory subunit B1)
- SEMA6B (semaphorin 6B)
- LRRC8A (leucine rich repeat containing 8 VRAC subunit A)
- RBM17 (RNA binding motif protein 17)
- SOX4 (SRY-box transcription factor 4)
- TACC2 (transforming acidic coiled-coil containing protein 2)
- FSCN1 (fascin actin-bundling protein 1)
- CANT1 (calcium activated nucleotidase 1)
- NELFA (negative elongation factor complex member A)
- ITPA (inosine triphosphatase)
- FLOT2 (flotillin 2)
- CNN2 (calponin 2)
- MYL9 (myosin light chain 9)
- WWC1 (WW and C2 domain containing 1)
- GDE1 (glycerophosphodiester phosphodiesterase 1)
- EHBP1L1 (EH domain binding protein 1 like 1)
- TNS4 (tensin 4)
- BAD (BCL2 associated agonist of cell death)
- SCARA3 (scavenger receptor class A member 3)
- ARHGAP18 (Rho GTPase activating protein 18)
- ARFIP1 (ARF interacting protein 1)
- LAMTOR1 (late endosomal/lysosomal adaptor, MAPK and MTOR activator 1)
- COL13A1 (collagen type XIII alpha 1 chain)
- RTL8A (retrotransposon Gag like 8A)
- RTL8C (retrotransposon Gag like 8C)
- ABHD14B (abhydrolase domain containing 14B)
- IARS2 (isoleucyl-tRNA synthetase 2, mitochondrial)
- ANO1 (anoctamin 1)
- PPP1CA (protein phosphatase 1 catalytic subunit alpha)
- ADI1 (acireductone dioxygenase 1)
- RSL24D1 (ribosomal L24 domain containing 1)
- KLK1 (kallikrein 1)
- FGFRL1 (fibroblast growth factor receptor like 1)
- RAB11FIP4 (RAB11 family interacting protein 4)
- SMARCA4 (SWI/SNF related BAF chromatin remodeling complex subunit ATPase 4)
- POLR2I (RNA polymerase II subunit I)
- FAM234A (family with sequence similarity 234 member A)
- RABEPK (Rab9 effector protein with kelch motifs)
- PLCB3 (phospholipase C beta 3)
- CDS1 (CDP-diacylglycerol synthase 1)
- GIPC1 (GIPC PDZ domain containing family member 1)
- SLC36A1 (solute carrier family 36 member 1)
- XAB2 (XPA binding protein 2)
- MFHAS1 (multifunctional ROCO family signaling regulator 1)
- GLRX5 (glutaredoxin 5)
- FLNA (filamin A)
- ZNF704 (zinc finger protein 704)
- AP2A1 (adaptor related protein complex 2 subunit alpha 1)
- CCM2 (CCM2 scaffold protein)
- SPTBN2 (spectrin beta, non-erythrocytic 2)
- RPA1 (replication protein A1)
- WDR1 (WD repeat domain 1)
- RFLNB (refilin B)
- OGFR (opioid growth factor receptor)
- PCSK6 (proprotein convertase subtilisin/kexin type 6)
- CDC34 (cell division cycle 34, ubiquitin conjugating enzyme)
- ACTN4 (actinin alpha 4)
- CHPF (chondroitin polymerizing factor)
- BTG3 (BTG anti-proliferation factor 3)
- SYNGR2 (synaptogyrin 2)
- UBAC1 (UBA domain containing 1)
- LRP3 (LDL receptor related protein 3)
- CCSAP (centriole, cilia and spindle associated protein)
- LMNB2 (lamin B2)
- PALM (paralemmin)
- CERCAM (cerebral endothelial cell adhesion molecule)
- BCAS4 (breast carcinoma amplified sequence 4)
- ZBED2 (zinc finger BED-type containing 2)
- GALNT18 (polypeptide N-acetylgalactosaminyltransferase 18)
- LIMK1 (LIM domain kinase 1)
- KCNH2 (potassium voltage-gated channel subfamily H member 2)
- AGPAT1 (1-acylglycerol-3-phosphate O-acyltransferase 1)
- EIF3B (eukaryotic translation initiation factor 3 subunit B)
- CRELD2 (CRELD disulfide isomerase 2)
- TIMP2 (TIMP metallopeptidase inhibitor 2)
- TBCD (tubulin folding cofactor D)
- R3HCC1 (R3H domain and coiled-coil containing 1)
- SACK1F (scaffolding CK1 anchoring protein F)
- RABL6 (RAB, member RAS oncogene family like 6)
- GNPAT (glyceronephosphate O-acyltransferase)
- TTYH3 (tweety family member 3)
- DNAJC5 (DnaJ heat shock protein family (Hsp40) member C5)
- SNX7 (sorting nexin 7)
- SH2D5 (SH2 domain containing 5)
- ST3GAL1 (ST3 beta-galactoside alpha-2,3-sialyltransferase 1)
- AKT1 (AKT serine/threonine kinase 1)
- XYLT2 (xylosyltransferase 2)
- NDUFAB1 (NADH:ubiquinone oxidoreductase subunit AB1)
- DCAF15 (DDB1 and CUL4 associated factor 15)
- PTPN18 (protein tyrosine phosphatase non-receptor type 18)
- SYT7 (synaptotagmin 7)
- VPS51 (VPS51 subunit of GARP complex)
- PNPLA4 (patatin like domain 4, phospholipase and triacylglycerol lipase)
- RBPMS2 (RNA binding protein, mRNA processing factor 2)
- TTLL12 (tubulin tyrosine ligase like 12)
